Gene list: Brucine
Species: Homo sapiens
Database: Enrichr library LINCS L1000 Chem Pert Consensus Sigs
Set type: genes differentially expressed after treatment with a drug or compound
Resource: https://maayanlab.cloud/sigcom-lincs/#/Download

Up-regulated or higher (245):
ABHD2, ACTA2, ACTG2, ADH5, AKR1B10, AKR1C1, ALDH1A2, ALDH1A3, ALG8, APEX1, ARID4B, ASCL1, ATAD2, AZGP1, B4GAT1, BAX, BAZ1A, BCHE, C2CD2, C3, CANT1, CASP10, CAV2, CBR3, CCDC86,
CCNA2, CCNB1, CD1B, CD1D, CD1E, CD58, CDC20, CDC25A, CDC42EP3, CDC45, CDCA4, CDK6, CDKN3, CEACAM5, CEBPA, CHGB, CHP1, CKS2, CNPY3, COG7, COL15A1, COLEC11, CPS1, CRYBG1, CTPS1,
DDX47, DHFR, DHRS2, DIPK1A, DKK1, DLK1, DLST, DNAJA3, DNTT, DPF2, DPYD, E2F2, ECI2, EDN3, EIF5, EIF5A, ELAVL4, EPHA3, ERAP2, ERLIN2, EXO1, EXOSC4, FABP7, FAIM2, FAM111A,
FBLN5, FERMT2, FGL2, FKBP5, FOXA1, FSD1, FXYD3, FYB1, GALNT7, GATC, GIMAP6, GINS1, GPX1, GREB1, HACD3, HERC6, HHEX, HIRA, HLA-DMB, HSD17B6, HSPA8, IARS2, ID1, ID3, IFI16,
IFI27, IFI44, IFI44L, IFI6, IFIT1, IGF1, IGF2BP3, IGFBP5, IGFBP6, IGLL1, IKBKE, IKZF1, IL13RA2, IL6R, IPO13, IQGAP2, ISG15, ISL1, JAM3, KCNMB1, KLHDC8A, KLK2, KLK3, KPNA2, LAMA4,
LDLRAD4, LEF1, LGALS3BP, LIMA1, LPAR6, MAGEA12, MAGEA3, MAGEA6, MAGEB2, MAOA, MAP3K5, MEN1, MGP, MMP12, MPDU1, MSMB, MT1E, MTERF3, MTUS1, MUC4, NAAA, NCAM1, NCAPG2, NCAPH, NDC80,
NPIPB3, NPY, NR2F6, NRIP1, NT5E, NUP37, OAS1, OAS2, OAS3, OPN3, OSR2, OXA1L, P2RX5, PARP2, PBK, PDAP1, PEG3, PER2, PLCL1, PLK1, PNMA8A, POLG2, POP5, POSTN, PRMT1,
PRSS3, PSMC3, PSMC6, PTGER4, PTGIS, PTPRN2, PTTG1, QRSL1, RACGAP1, RAD23B, RAD54B, RAI14, RANBP1, RBP1, RCBTB2, RGS5, RIMS2, RNASEH2A, RNASET2, RNF128, RNF167, RRM1, RRM2, RSAD2, SERPINA1,
SERPINA5, SFRP1, SGK1, SIDT2, SKP2, SLC16A1, SLC18A2, SLC35E3, SLC46A3, SLC6A14, SLCO1B3, SMAGP, SOBP, SORD, SORL1, SPARCL1, SPOCK1, SPRED2, STC1, STX16, TAP2, TARP, TBC1D31, TBX3, TFPI,
TPO, TRH, TRIM14, TSHR, TSPAN5, TSPAN7, TXNIP, TYMS, UBE2S, VAPB, VPREB1, WBP11, WDR74, WEE1, ZC3HAV1, ZEB1, ZFYVE21, ZKSCAN1, ZNF586, ZWINT

Down-regulated or lower (245):
ABCC4, ABCC5, ADAMTS1, ADGRG6, AGRN, ANK3, ANKRD11, ANXA1, ANXA3, ANXA5, APOBEC3B, ARMCX2, ARMCX3, ARPP19, ASNS, ASS1, ATF3, ATF4, ATP2B1, ATP6V1G1, AUTS2, AZU1, BASP1, BID, BNC2,
BNIP3, BRD4, BTG2, BTG3, C5AR1, CADM1, CADPS2, CAMP, CAP2, CASP7, CBS, CCL18, CCL20, CCL4, CCNA1, CD36, CD40, CD52, CD55, CD9, CDK14, CDKN1A, CEMIP2, CETN2, CHI3L1,
CLC, CLDN10, CLIC5, CLTC, COCH, COL11A1, COL5A2, CPA3, CSNK1G3, CSTB, CTSK, CUEDC1, CXADR, CXCL14, CXCL8, CYB5A, CYP1B1, CYP4B1, DBI, DDAH1, DDIT4, DDX21, DHCR24, DIAPH2, DNAJB2,
DNAJB6, DNAJB9, DNAJC12, DNM3, DOCK4, DOK5, DUSP2, EAPP, EEF1A2, EGR3, ELF3, ELN, EMP2, EMX2, ERBB4, EZR, FABP4, FARP1, FLRT3, FOSL2, FUCA1, G0S2, GCA, GLA, GPC4,
GPR137B, GRN, GTF2IRD1, HERPUD1, HMG20B, HMGN5, HMOX1, HSPA1A, HSPA2, IDI1, IDS, IFT20, IGFBP4, IL32, INSIG1, ITGAV, JCHAIN, JUND, KDM5D, KRT17, LAMB3, LAMP3, LCN2, LEPR, LGR5,
LIMCH1, LMCD1, LPL, LRRC15, LSS, LTF, LUM, MAP1LC3B, MARCKSL1, MCOLN1, MICU2, MLF1, MMD, MMP10, MMP19, MS4A3, MSMO1, MUC16, NEBL, NMNAT2, NPC1, NR4A2, NRBF2, NTS, NUAK1,
NVL, NXN, OPTN, OSBPL8, PAPSS2, PDCD10, PF4, PFKFB3, PGGHG, PLAAT3, PLCB1, PLEK, PLSCR4, PMP22, PPBP, PPP1R15A, PPP1R16B, PPP1R3C, PTX3, PXDC1, QKI, RAB13, RAB9A, RAP2A, REC8,
RIPK2, RPS6KA2, RRAGD, RSL24D1, RTL8C, S100A10, S100A8, SAMSN1, SCNN1A, SDC4, SEC61B, SELENBP1, SELENOP, SEMA4C, SETBP1, SHB, SHMT2, SHTN1, SIK1, SIRPA, SLC1A1, SLC39A8, SLC7A11, SNX7, SOSTDC1,
SOX9, SPART, SPOCK2, SPON1, SQLE, SRC, STC2, STK26, STUB1, SUCO, SUPV3L1, SYNGR2, TBC1D9, TCEAL9, TFPI2, THBS1, TIPARP, TMEM231, TMEM45A, TMPRSS3, TNFAIP6, TNIK, TNIP1, TNS3, TPSAB1,
TPSB2, TRIB3, TUBB2B, TUFT1, TXNDC9, UCHL1, UFM1, VCAM1, VOPP1, WDR19, WDTC1, WIPI1, WWC2, XBP1, YME1L1, YPEL5, ZBTB18, ZEB2, ZFP36L1, ZIC1
